Organism: Homo sapiens
Source: DSigDB
Evidence: expression signature from Connectivity Map microarrays

Down in HL60 cells (2):
PPP2R5E, YWHAQ

Up in MCF7 cells (1):
LMNB1

Compound: racecadotril
